Gene list: Sulfisoxazole_SW 1088
Species: Homo sapiens
Database: Harmonizome dataset Tahoe Therapeutics Tahoe 100M Perturbation Atlas
Description: Sulfisoxazole perturbation in SW 1088 cell line (Tahoe Therapeutics)
Set type: drug perturbation
Association: gene-drug perturbation associations by differential expression of gene following drug perturbation
Measurement: gene expression by RNA-seq

Increased expression (100):
- ITGA2 (integrin subunit alpha 2)
- ZC3HAV1 (zinc finger CCCH-type containing, antiviral 1)
- VIM (vimentin)
- HSP90B1 (heat shock protein 90 beta family member 1)
- MAP4K4 (mitogen-activated protein kinase kinase kinase kinase 4)
- RBM25 (RNA binding motif protein 25)
- KYNU (kynureninase)
- ENO1 (enolase 1)
- HMGA2 (high mobility group AT-hook 2)
- HSP90AA1 (heat shock protein 90 alpha family class A member 1)
- CD44 (CD44 molecule (IN blood group))
- RABGEF1 (RAB guanine nucleotide exchange factor 1)
- GOLGB1 (golgin B1)
- RIGI (RNA sensor RIG-I)
- ASPH (aspartate beta-hydroxylase)
- HLA-A (major histocompatibility complex, class I, A)
- SDC4 (syndecan 4)
- ETS1 (ETS proto-oncogene 1, transcription factor)
- SPTBN1 (spectrin beta, non-erythrocytic 1)
- TMSB10 (thymosin beta 10)
- FNDC3A (fibronectin type III domain containing 3A)
- PLOD2 (procollagen-lysine,2-oxoglutarate 5-dioxygenase 2)
- HLA-B (major histocompatibility complex, class I, B)
- STC1 (stanniocalcin 1)
- COL6A2 (collagen type VI alpha 2 chain)
- NCOR1 (nuclear receptor corepressor 1)
- EFNA5 (ephrin A5)
- HYCC1 (hyccin PI4KA lipid kinase complex subunit 1)
- HIP1 (huntingtin interacting protein 1)
- BASP1 (brain abundant membrane attached signal protein 1)
- TM4SF1 (transmembrane 4 L six family member 1)
- MACF1 (microtubule actin crosslinking factor 1)
- TGFBI (transforming growth factor beta induced)
- TFPI2 (tissue factor pathway inhibitor 2)
- CD55 (CD55 molecule (Cromer blood group))
- FNDC3B (fibronectin type III domain containing 3B)
- BACE2 (beta-secretase 2)
- EXT1 (exostosin glycosyltransferase 1)
- PTK2 (protein tyrosine kinase 2)
- CTNNA1 (catenin alpha 1)
- LMO7 (LIM domain 7)
- FTH1 (ferritin heavy chain 1)
- FMNL2 (formin like 2)
- AKAP12 (A-kinase anchoring protein 12)
- CRIM1 (cysteine rich transmembrane BMP regulator 1)
- MYH9 (myosin heavy chain 9)
- BIRC3 (baculoviral IAP repeat containing 3)
- TLN1 (talin 1)
- SAMD4A (sterile alpha motif domain containing 4A)
- RPL28 (ribosomal protein L28)
- TMEM158 (transmembrane protein 158)
- IFIH1 (interferon induced with helicase C domain 1)
- CALR (calreticulin)
- ERRFI1 (ERBB receptor feedback inhibitor 1)
- TPR (translocated promoter region, nuclear basket protein)
- PRSS23 (serine protease 23)
- COL7A1 (collagen type VII alpha 1 chain)
- JUN (Jun proto-oncogene, AP-1 transcription factor subunit)
- SMARCC1 (SWI/SNF related BAF chromatin remodeling complex subunit C1)
- RNF213 (ring finger protein 213)
- MAP1B (microtubule associated protein 1B)
- RPL4 (ribosomal protein L4)
- HIPK2 (homeodomain interacting protein kinase 2)
- PRRC2C (proline rich coiled-coil 2C)
- BHLHE40 (basic helix-loop-helix family member e40)
- MAGED1 (MAGE family member D1)
- EHBP1 (EH domain binding protein 1)
- PLAUR (plasminogen activator, urokinase receptor)
- EIF1 (eukaryotic translation initiation factor 1)
- LAMB3 (laminin subunit beta 3)
- WDFY2 (WD repeat and FYVE domain containing 2)
- DSCAM (DS cell adhesion molecule)
- HIVEP2 (HIVEP zinc finger 2)
- CALM1 (calmodulin 1)
- VEGFC (vascular endothelial growth factor C)
- MYO10 (myosin X)
- SQSTM1 (sequestosome 1)
- MYO1E (myosin IE)
- PPP1R15A (protein phosphatase 1 regulatory subunit 15A)
- SMTN (smoothelin)
- PARP4 (poly(ADP-ribose) polymerase family member 4)
- ATP2B1 (ATPase plasma membrane Ca2+ transporting 1)
- SLC38A2 (solute carrier family 38 member 2)
- SP100 (SP100 nuclear body protein)
- ASAP1 (ArfGAP with SH3 domain, ankyrin repeat and PH domain 1)
- ALCAM (activated leukocyte cell adhesion molecule)
- PTPRM (protein tyrosine phosphatase receptor type M)
- NAP1L1 (nucleosome assembly protein 1 like 1)
- CENPF (centromere protein F)
- NAV2 (neuron navigator 2)
- AMPD3 (adenosine monophosphate deaminase 3)
- DYNC1LI2 (dynein cytoplasmic 1 light intermediate chain 2)
- ASH1L (ASH1 like histone lysine methyltransferase)
- TBC1D8 (TBC1 domain family member 8)
- GOLGA3 (golgin A3)
- RPL5 (ribosomal protein L5)
- C1D (C1D nuclear receptor corepressor)
- IRAK2 (interleukin 1 receptor associated kinase 2)
- RPL37A (ribosomal protein L37a)
- OPTN (optineurin)

Decreased expression (100):
GAPDH COL6A3 SPARC COL1A2 COL6A1 PDIA3 CALD1 NDRG1 POTEF LOXL2 ANKRD17 SEC24D DPYD IGFBP3 SSBP2 IARS1 SETD5 LDHA GBE1 GARS1 VCL CNOT2 EDIL3 KCNMA1 AUTS2
TANC2 RPL11 CAMTA1 TMEM263 H3-3B VEGFA TRA2A CAV1 FN1 GNB1 NAV1 COL5A1 CTNNB1 LCOR CTSB ANKRD28 NBAS FTL FAM13A ARPC2 HOOK2 ESYT2 DST MBNL1 MYSM1
HNRNPU YWHAZ KAZN AP3S1 POLR2A ZNF395 RNF24 NDFIP1 AP3B1 LMAN1 RAD51B UBC BRAF GPCPD1 ROBO2 RBM6 PLEKHA2 GOLPH3L SLC2A1 EPB41 TRPS1 PPME1 CDKAL1 NRXN3 CALU
ACTG1 NALF1 PCCA DKK3 CAPZA1 TMEM59 ADAMTS6 CABIN1 BNIP3L PGK1 PHF21A RPS24 CD109 DNAJC3 EPS8 HNRNPD ZCCHC7 PDPK1 RNF111 CYP1B1 HNRNPR BIRC6 USP8 GGNBP2 TENT5A
